# BRD-K44100512_KIN001-043_A549_24_h_1.11_um

Organism: Homo sapiens
Source: Harmonizome dataset LINCS L1000 CMAP Signatures of Differentially Expressed Genes for Small Molecules
Set type: small molecule perturbation
Association: gene-small molecule associations by differential expression of gene following small molecule perturbation
Measurement: gene expression by L1000 assay

Increased expression (34):
- ANKRD36B (ankyrin repeat domain 36B)
- ANPEP (alanyl aminopeptidase, membrane)
- BAG2 (BAG cochaperone 2)
- CD44 (CD44 molecule (IN blood group))
- CHRNA3 (cholinergic receptor nicotinic alpha 3 subunit)
- CXCL14 (C-X-C motif chemokine ligand 14)
- ENO2 (enolase 2)
- ENPP2 (ectonucleotide pyrophosphatase/phosphodiesterase 2)
- ERAP2 (endoplasmic reticulum aminopeptidase 2)
- EREG (epiregulin)
- FOSL1 (FOS like 1, AP-1 transcription factor subunit)
- GPNMB (glycoprotein nmb)
- GRB14 (growth factor receptor bound protein 14)
- HS3ST3A1 (heparan sulfate-glucosamine 3-sulfotransferase 3A1)
- KRAS (KRas proto-oncogene, GTPase)
- LAMP3 (lysosome associated membrane protein 3)
- LEF1 (lymphoid enhancer binding factor 1)
- LOC100505650
- LUM (lumican)
- N4BP2L2 (NEDD4 binding protein 2 like 2)
- PCDH7 (protocadherin 7)
- PHACTR2 (phosphatase and actin regulator 2)
- PPIF (peptidylprolyl isomerase F)
- RBP1 (retinol binding protein 1)
- SACS (sacsin molecular chaperone)
- SERPINA1 (serpin family A member 1)
- SIAH2 (siah E3 ubiquitin protein ligase 2)
- SLC1A4 (solute carrier family 1 member 4)
- SLC7A1 (solute carrier family 7 member 1)
- TIPARP (TCDD inducible poly(ADP-ribose) polymerase)
- TPR (translocated promoter region, nuclear basket protein)
- TSPAN7 (tetraspanin 7)
- TTC3 (tetratricopeptide repeat domain 3)
- WIF1 (Wnt inhibitory factor 1)

Decreased expression (66):
- LXN (latexin)
- ISG15 (ISG15 ubiquitin like modifier)
- CYB5A (cytochrome b5 type A)
- SNAP25 (synaptosome associated protein 25)
- RNASE1 (ribonuclease A family member 1, pancreatic)
- TUBA1A (tubulin alpha 1a)
- KCNMB1 (potassium calcium-activated channel subfamily M regulatory beta subunit 1)
- LITAF (lipopolysaccharide induced TNF factor)
- APOD (apolipoprotein D)
- SYNM (synemin)
- IDI1 (isopentenyl-diphosphate delta isomerase 1)
- SGCE (sarcoglycan epsilon)
- LDOC1 (LDOC1 regulator of NFKB signaling)
- FCGBP (Fc gamma binding protein)
- KLF10 (KLF transcription factor 10)
- EFEMP1 (EGF-like fibulin extracellular matrix protein 1)
- HMGCS1 (3-hydroxy-3-methylglutaryl-CoA synthase 1)
- TSPAN8 (tetraspanin 8)
- AMIGO2 (adhesion molecule with Ig like domain 2)
- IFIT3 (interferon induced protein with tetratricopeptide repeats 3)
- TPM1 (tropomyosin 1)
- BTG1 (BTG anti-proliferation factor 1)
- RGS2 (regulator of G protein signaling 2)
- ITGAM (integrin subunit alpha M)
- PTN (pleiotrophin)
- SATB1 (SATB homeobox 1)
- VSIG4 (V-set and immunoglobulin domain containing 4)
- PEG10 (paternally expressed 10)
- MNDA (myeloid cell nuclear differentiation antigen)
- PRUNE2 (prune homolog 2 with BCH domain)
- CSGALNACT1 (chondroitin sulfate N-acetylgalactosaminyltransferase 1)
- IRS2 (insulin receptor substrate 2)
- SMAD3 (SMAD family member 3)
- CD24 (CD24 molecule)
- PECAM1 (platelet and endothelial cell adhesion molecule 1)
- PAPSS2 (3'-phosphoadenosine 5'-phosphosulfate synthase 2)
- TPM4 (tropomyosin 4)
- TNFSF10 (TNF superfamily member 10)
- IFI44L (interferon induced protein 44 like)
- BNIP3L (BCL2 interacting protein 3 like)
- CLDN3 (claudin 3)
- GAS1 (growth arrest specific 1)
- RTN2 (reticulon 2)
- PDE4B (phosphodiesterase 4B)
- PTGER4 (prostaglandin E receptor 4)
- NEDD9 (neural precursor cell expressed, developmentally down-regulated 9)
- IER5 (immediate early response 5)
- MARCKS (myristoylated alanine rich protein kinase C substrate)
- SLC12A2 (solute carrier family 12 member 2)
- IFIT1 (interferon induced protein with tetratricopeptide repeats 1)
- CFD (complement factor D)
- S100A8 (S100 calcium binding protein A8)
- MYLK (myosin light chain kinase)
- ACTG2 (actin gamma 2, smooth muscle)
- KCTD12 (potassium channel tetramerization domain containing 12)
- CSTA (cystatin A)
- CX3CR1 (C-X3-C motif chemokine receptor 1)
- USP18 (ubiquitin specific peptidase 18)
- MCAM (melanoma cell adhesion molecule)
- PON3 (paraoxonase 3)
- GPRC5B (G protein-coupled receptor class C group 5 member B)
- KRT14 (keratin 14)
- 1060P11.3
- HPGD (15-hydroxyprostaglandin dehydrogenase)
- CTNND1 (catenin delta 1)
- ARNT2 (aryl hydrocarbon receptor nuclear translocator 2)
